Gene list: CPC006 U937 6H-cot-10b-44.4
Species: Homo sapiens
Database: Enrichr library LINCS L1000 Chem Pert
Set type: genes differentially expressed after treatment with a drug or compound
Resource: https://clue.io/

Up-regulated or higher (62):
PCMT1, HUS1, ADA2, ATP2B1, CLPP, SLC27A3, SYK, BLTP1, ACAA2, ICAM1, CCL17, ART3, DTNA, EI24, MTCL1, CYP2D6, NR0B1, EAPP, NR4A3, BTBD3, IRF5, FAM30A, PTPN6, TAF4, HNRNPA3,
ARID5B, ITGB4, PGRMC1, TANC2, TMEM63A, GMFB, CTBP2, NUP37, CDH3, CA3, TOX4, PTPRC, GUF1, IFT81, CCND3, NR0B2, CD244, HUNK, ZNF451, MPZL1, ATP6V1E1, CYP2W1, ARFGAP1, RAB3GAP2, PDE4DIP,
JUN, HECW1, AAGAB, CCND2, HAVCR1, DECR2, GAR1, PTPRJ, ITGBL1, LDAH, KRIT1, RASGRF1

Down-regulated or lower (183):
ZNF451, MAPKAPK2, NPEPL1, ERN1, AQP1, LHX1, PLXDC1, CDC25B, DNAAF2, DDX60, BNIP3, CACNB1, CHMP6, PRR16, PDE3B, CENPC, MBD2, SLC29A1, SERPINB3, HSD17B11, COCH, RHOV, ALDOA, OTOF, FBP2,
ANXA11, COL18A1, RFPL2, SIRT3, SLC25A16, ASAP3, PCM1, HDAC6, CREB1, PODXL, CDC14A, EPHX2, NUS1P3, ADK, DCAF8, PLSCR2, YWHAE, XBP1, TNFRSF11B, RAB11FIP2, HFE, PNOC, SSTR3, GATA3, ITSN1,
ARHGAP28, GZMB, COG7, COL11A2, CDK6, EIF2B3, MELK, BABAM2, ANKRD36BP2, CDC42, NQO2, IDS, RALB, GAL, ATG4B, SLC3A2, CALD1, ARMC9, PLS1, IER3, DHRS9, SRPK3, CAST, BSPRY, CDC14B,
ST6GAL1, RREB1, GTF2E2, FBXW4P1, KLC2, IKBKB, NOTCH1, SPIDR, EDA2R, THAP12, MEAK7, ARID3B, PAIP1, PODNL1, GPR22, ELL2, CCHCR1, QTMAN, IKBKE, DDX3X, MTERF3, CENPE, QTGAL, AP2S1, CYP2C9,
ALDH9A1, SPINK2, NRAS, ARTN, ERGIC3, GLP2R, ATP2C1, KXD1, OPLAH, ARL6IP4, ADPRH, RIMS2, TFDP1, RECK, PGRMC1, RPA1, HADHB, OR10J1, COMT, SNTB2, REEP4, EML3, HLA-C, SIKE1, RPL18,
ACAA1, PPIL2, LOC100499177, ZNF586, ASGR1, HEMK1, ATP6V0E1, HSPH1, NRBP1, COL19A1, PEA15, MACF1, RAB21, BCL7A, SLC30A10, SEC61A2, AAK1, TRAPPC13, RBMS1, CLEC1B, SOX11, SLC22A1, CA4, CDH4, SLC38A6,
NUP153, NRF1, AOAH, BNC2, CCR9, SPPL2B, PSMB10, MAP4K5, PPP1R14B, CD68, PLXNA1, CSNK1A1, CCDC144A, SYNGR3, KCNF1, MDN1, DNAH9, SMNDC1, CELF2, CTTN, MLN, TGM1, BHLHE40, PKLR, SLC35F6,
CYP3A43, CASP6, IVNS1ABP, ICAM3, GRM1, CD59, MAMLD1, ADAMTS2
